Set: Influence Of Hsp90 Inhibitor On Expression In R6/2 HD Mice GSE29681
Species: Homo sapiens
Database: Enrichr library HDSigDB Human 2021
Study: GSE29681
Set type: gene signatures collected for Huntington's disease research
Resource: https://www.hdinhd.org/

Genes (559):
ABCC5, ACR, ACSL3, ADAM1A, ADGRA3, ADRM1, AHSA1, AHSA2P, ALDH18A1, ALKBH3, ALKBH7, ANAPC16, ANGPT2, ANKRD10, ANKRD33B, AOPEP, APBA3, APC2, APH1B, ARIH2, ARK2C, ARMCX5-GPRASP2, ARPP21, ARRDC4, ATAD2,
ATF3, ATP10A, ATP5IF1, ATR, ATXN7L1, AZI2, BACH1, BAG3, BAG5, BANP, BBS12, BCL11A, BCOR, BFAR, BICRAL, BMP2K, BRCA2, BRF2, BSDC1, BTBD19, BTF3L4, C1QTNF4, CA7, CACYBP, CALHM6,
CAMK1D, CAMKK2, CARS2, CBX4, CBX5, CCDC117, CCDC126, CCDC127, CCDC141, CCDC163, CCDC166, CCDC28B, CCDC6, CCDC77, CCDC97, CCL17, CCN1, CCNB1, CCND3, CCT4, CCT5, CCT6A, CCT7, CDC42EP4, CDCA2,
CDCA3, CDH10, CDK20, CDKN2A, CDKN2B, CDT1, CENPE, CENPK, CENPQ, CENPU, CEP68, CHAC1, CHEK1, CHIC2, CHORDC1, CHRNB1, CIAPIN1, CKS2, CLEC14A, CLMN, CNPY4, CNTN2, COG2, COMMD10, COMMD2,
CPEB2, CPPED1, CPSF7, CR1, CR1L, CRADD, CRCP, CREM, CRLF2, CRYAB, CSRNP2, CTTNBP2, CUL4B, CYBC1, CYP2S1, CYS1, DAB2, DCLK1, DCLRE1C, DCUN1D3, DDIAS, DDX19A, DDX19B, DEDD2, DGKD,
DGKZ, DHFR, DHFR2, DISP1, DMRTC1, DMRTC1B, DNAJA1, DNAJA4, DNAJB1, DNASE1L2, DNMT3A, DPH7, DRD1, DTWD2, EBNA1BP2, ECM2, ECT2, EDN1, EDRF1, EIF4EBP2, EIF5, EMC3, ENAH, ENPP3, ENY2,
EPC1, ERICH6, ERO1A, ESCO2, ESPL1, ESYT3, FAM204A, FAM219A, FAM221A, FAM76B, FASTKD4, FASTKD5, FBN1, FBXW7, FGF7, FGF9, FKBP4, FLT1, FRAT1, FRAT2, FUS, FXR1, GABPB1, GADD45B, GALNT7,
GAPDH, GAS2L3, GIMAP6, GJC1, GK5, GMEB1, GNAO1, GPI, GPR12, GPR26, GPRASP2, GPX7, GUCD1, GUSB, H1-2, HCFC2, HEATR6, HERC4, HEXIM1, HIF3A, HIVEP3, HJURP, HMBS, HMGN3, HR,
HSD17B10, HSP90AA1, HSP90AA4P, HSP90AB1, HSP90AB3P, HSPA1A, HSPA1B, HSPA1L, HSPA4, HSPA4L, HSPA5, HSPA8, HSPA9, HSPB1, HSPD1, HSPE1, HSPH1, IER3, IFITM1, IFITM2, IFITM3, IGSF3, ING3, INIP, INKA2,
INO80, INO80E, INTS12, INTS7, IRF2BP2, JUN, KALRN, KAZN, KCNA1, KCND3, KCNS2, KCNV1, KCTD18, KDM7A, KDM8, KIF18A, KIRREL3, KLF2, KLF4, KLF7, KLF9, KLHL21, KLHL6, KRR1, LCORL,
LENG1, LMAN2L, LMLN, LPAR6, LRP1B, LRRC3, LRRC4, LRRCC1, LRRTM3, LRTM2, LSM10, LTBP3, LUC7L2, LYZ, MAIP1, MALAT1, MANF, MAP3K7, MAST4, MAT2A, MCHR1, MCM5, MED29, MEG8, MERTK,
MESP2, METTL18, MFSD1, MFSD2A, MICU1, MIR425, MIS18BP1, MKNK2, MLLT3, MMS22L, MORC4, MPDZ, MPG, MRPL24, MRPL58, MRPS2, MRPS6, MSL1, MTBP, MTF1, MTHFD2, MTHFR, MTSS1, MXD1, MYCT1,
MYH10, MYO1E, MYORG, NAA16, NAV2, NCSTN, NEDD4L, NEURL1B, NFATC2IP, NFKBIA, NFKBID, NFYA, NIN, NIPBL, NLRX1, NMNAT1, NOL11, NOSIP, NOSTRIN, NOTCH1, NRDE2, NSF, NT5DC1, NUCB1, NUP155,
OCIAD2, ODC1, OLFML3, OPA3, ORMDL1, OSGIN2, P4HA2, PALLD, PAPOLA, PARP3, PBX1, PER1, PEX1, PHACTR2, PHF10, PHLDA1, PI4K2B, PKNOX1, PLAA, PLAGL1, PLCXD1, PLIN2, PLK2, PLOD1, PMAIP1,
PNISR, PNPLA6, POLG, POLR1F, PPP1R15A, PPP1R3G, PPTC7, PRADC1, PRDM16, PRDM2, PRDX6, PRKAB1, PRKAB2, PRMT3, PRMT9, PSMA1, PSMC2, PSMC6, PSMD1, PSMD11, PSMD13, PSME4, PSMF1, PSPH, PTCHD1,
PTCHD4, PURG, PVT1, PWWP3B, RAB39A, RAD51AP1, RAD54B, RAP2B, RAPGEF3, RAPGEF6, RBL1, RBM12B, RBM24, RBM3, RBM34, RC3H2, RCE1, RCOR3, RDH12, RERE, RGL1, RGS2, RHBDL3, RIN2, RIPOR1,
RORA, RPL13, RPL7L1, RPRD2, RPRML, RSRP1, SAFB, SCAMP3, SCYL3, SDC4, SEC22B, SERPINB6, SERPINH1, SESN2, SET, SETSIP, SFPQ, SFXN1, SGMS1, SGO2, SHC2, SHQ1, SIMC1, SLC19A2, SLC35C1,
SLC40A1, SLC43A2, SLC5A3, SLC67A2, SLC7A5, SLCO5A1, SLU7, SMAD3, SMG5, SMOX, SNHG5, SORBS2, SOX17, SP2, SPIRE1, SPOPL, SPRING1, SPRY2, SRD5A1, SRD5A3, SRGAP2, SRSF6, SRSF7, SSBP1, SSBP3,
ST13, ST13P4, ST13P5, STAT6, STBD1, STIL, STK35, STOX1, SURF6, SWT1, SYDE1, SYNPO2, TACC1, TAF5, TAF7, TAMALIN, TAOK3, TARDBP, TAX1BP3, TBL2, TCF19, TCP1, TCTA, TEDC1, TEDC2,
TENT5A, TGM2, TGS1, THAP2, THEM4, TIGAR, TIMP4, TM9SF3, TMED8, TMEM248, TMEM33, TMEM41B, TMEM98, TMX1, TNFSF9, TNIK, TOR1AIP2, TPX2, TRAF6, TRAPPC5, TRIM17, TRIM65, TRIP4, TRIP6, TRPS1,
TSC22D3, TTF2, TUFT1, TXNDC17, TYW2, UACA, UBB, UBC, UBE2B, UBL7, UBOX5, UBR2, UBXN2A, UBXN4, UMPS, USP2, USPL1, UTP23, VPS54, VWA1, WSB2, XBP1, XDH, XRCC2, YIF1B,
YJU2, ZBED3, ZBTB16, ZBTB2, ZBTB39, ZFAND2A, ZFYVE27, ZMYND19, ZNF136, ZNF143, ZNF213, ZNF267, ZNF274, ZNF292, ZNF318, ZNF326, ZNF333, ZNF335, ZNF341, ZNF398, ZNF511, ZNF518A, ZNF551, ZNF574, ZNF593,
ZNF608, ZNF638, ZNF707, ZNF775, ZNF846, ZNF878, ZSCAN12, ZSWIM3, ZSWIM6
